Organism: Homo sapiens
Source: Harmonizome dataset CM4AI KOLF21J CRISPRi Gene Perturbation Atlas
Set type: gene perturbation
Association: gene-gene perturbation associations by differential expression of gene A following perturbation of gene B
Measurement: gene expression by RNA-seq

Increased expression (235):
UNC13C, TECTB, CA7, MMP3, RASL10A, TMEM132E, MPPED1, XCL1, ICAM5, CHADL, PON1, ERVFRD-1, C22orf42, CLEC19A, CAPS, CLCF1, CACNG1, COL9A2, H4C14, OSTN, MEIOSIN, TENT5D, REELD1, KCNIP3, NR4A2,
C1orf146, MYOM3, HCAR1, GPR55, CD160, FAM3D, SCG2, MAP3K7CL, SYCP1, CEMP1, PLEKHG7, INHBC, XPNPEP2, CARD18, TMPRSS11A, NR1H4, MILR1, PGBDF, ADH1A, OPRL1, LOC112694756, BIRC3, AFM, RLN3, ACVRL1,
CX3CR1, SLC30A4, TUBB1, TUBB8, NOD2, WT1, AADACL4, CRX, CSTL1, PAX6, PRL, HBZ, CIMIP4, OTOF, OR1K1, VN1R2, FMO1, PDC, C1QTNF9B, TMPRSS3, OR1C1, MYEOV, TSPAN1, SPATS1, NECTIN4,
SQOR, C1orf232, H2BK1, ZNF593OS, H3C13, SMIM43, ELOA2, CABCOCO1, SMIM38, MYOCOS, GMCL2, ZNF705D, NDP, CBLN3, CBLN2, CALCA, C3orf80, CLIP4, STAM, PCDHB13, PTPRC, NKX2-4, PCDHA7, UROC1, CXCL16,
NPNT, PNPLA1, LRRC71, TAS1R2, SAMD11, NPFF, C1QTNF8, PGC, LEF1, IL5, CCDC92, CYP26C1, SLC39A12, GPBAR1, KLK7, ANKRD20A1, ERMN, GP1BB, TEKT5, EBF3, LOC102723971, SEC14L6, KCNC2, CMTM2, ASTL,
FGB, ZNF534, ZC3H11D, SLC32A1, SLC7A2, IHH, IL12A, CHRNA6, ERICH3, CT55, ADAM2, WNT7B, APOC4, CLEC4G, ALDH3B2, CGB7, PCDHGA3, PCDHGA2, TAT, GML, RNASE11, ZNRF4, AQP8, CRYBB2, COMP,
PTGIR, MS4A8, SCML4, CFP, BAHCC1, MYL1, SEL1L2, SLC6A20, DSPP, ANXA2R, WNK4, GHRH, CLEC2B, IRX1, TCAP, OR5A1, FAM81B, LOC105378220, KCNU1, LVRN, AIPL1, TDO2, GAD2, ARSH, SLC17A3,
NRGN, TMEM31, ASCL5, ADRA1B, ST18, TEX38, ZC3H12D, GRAP2, ANKRD2, TUBAL3, LAMP5, TH, SPHKAP, CRHBP, NLRP5, SERPINC1, AHSG, GPRC5D, TCN1, SLC38A11, TRIM35, GPR173, MSH3, BRCC3, BTN2A2,
UTP23, CSTPP1, SYNRG, FAM221B, MBP, PVALEF, SLC22A5, DPH1, GFM1, ELAVL2, DEPDC4, POMK, H3C11, PRADC1, URGCP, VPS36, GSK3B, PLPPR3, NAMPT, PCDH12, MITD1, KIFC1, RPA2, MTUS1, AP1S2,
PEX6, CENPQ, DDHD1, SNX19, PAQR7, KCNN3, ANKRD12, HSPA14, OSTC, ATG7

Decreased expression (123):
- SSC5D (scavenger receptor cysteine rich family member with 5 domains)
- ASB2 (ankyrin repeat and SOCS box containing 2)
- PTGS1 (prostaglandin-endoperoxide synthase 1)
- TTPA (alpha tocopherol transfer protein)
- SRRM5 (serine/arginine repetitive matrix 5)
- TLL1 (tolloid like 1)
- NIPSNAP3B (nipsnap homolog 3B)
- MS4A4E (membrane spanning 4-domains A4E)
- ALDH8A1 (aldehyde dehydrogenase 8 family member A1)
- RNASEL (ribonuclease L)
- ITPA (inosine triphosphatase)
- CLDN5 (claudin 5)
- F5 (coagulation factor V)
- TNMD (tenomodulin)
- HGF (hepatocyte growth factor)
- POTEI (POTE ankyrin domain family member I)
- SHOX (SHOX homeobox)
- PHOSPHO1 (phosphoethanolamine/phosphocholine phosphatase 1)
- NPTX1 (neuronal pentraxin 1)
- KLHL35 (kelch like family member 35)
- ACOT12 (acyl-CoA thioesterase 12)
- CDH6 (cadherin 6)
- ZFP57 (ZFP57 zinc finger protein)
- CCND3 (cyclin D3)
- RASSF10 (Ras association domain family member 10)
- SLC6A3 (solute carrier family 6 member 3)
- LILRA6 (leukocyte immunoglobulin like receptor A6)
- ASB14 (ankyrin repeat and SOCS box containing 14)
- VAMP5 (vesicle associated membrane protein 5)
- CNTN3 (contactin 3)
- C1QTNF1 (C1q and TNF related 1)
- SLC5A11 (solute carrier family 5 member 11)
- CTF1 (cardiotrophin 1)
- MISP3 (MISP family member 3)
- PRTN3 (proteinase 3)
- KCNA3 (potassium voltage-gated channel subfamily A member 3)
- PCDHA13 (protocadherin alpha 13)
- DRC8 (dynein regulatory complex subunit 8)
- AQP3 (aquaporin 3 (Gill blood group))
- SPATA31H1 (SPATA31 subfamily H member 1)
- BTG4 (BTG anti-proliferation factor 4)
- HSD17B3 (hydroxysteroid 17-beta dehydrogenase 3)
- CD63 (CD63 molecule)
- NDUFS8 (NADH:ubiquinone oxidoreductase core subunit S8)
- MANEAL (mannosidase endo-alpha like)
- CD82 (CD82 molecule)
- PPP1R15A (protein phosphatase 1 regulatory subunit 15A)
- RPS9 (ribosomal protein S9)
- CAPN1 (calpain 1)
- HM13 (histocompatibility minor 13)
- EXOSC4 (exosome component 4)
- PCDHGA8 (protocadherin gamma subfamily A, 8)
- C17orf107 (chromosome 17 open reading frame 107)
- BCAN (brevican)
- ABCA5 (ATP binding cassette subfamily A member 5)
- CLIP2 (CAP-Gly domain containing linker protein 2)
- RLIG1 (RNA 5'-phosphate and 3'-OH ligase 1)
- GTF2A1L (general transcription factor IIA subunit 1 like)
- TMEM125 (transmembrane protein 125)
- KCNH4 (potassium voltage-gated channel subfamily H member 4)
- RAB3D (RAB3D, member RAS oncogene family)
- ZNF586 (zinc finger protein 586)
- CACNA1D (calcium voltage-gated channel subunit alpha1 D)
- HS3ST4 (heparan sulfate-glucosamine 3-sulfotransferase 4)
- RPGR (retinitis pigmentosa GTPase regulator)
- H2BC26 (H2B clustered histone 26)
- ILDR1 (immunoglobulin like domain containing receptor 1)
- COLEC10 (collectin subfamily member 10)
- NCOR2 (nuclear receptor corepressor 2)
- TPST2 (tyrosylprotein sulfotransferase 2)
- VEGFB (vascular endothelial growth factor B)
- ETS1 (ETS proto-oncogene 1, transcription factor)
- NME6 (NME/NM23 nucleoside diphosphate kinase 6)
- TKFC (triokinase and FMN cyclase)
- ARF4 (ARF GTPase 4)
- HINT2 (histidine triad nucleotide binding protein 2)
- ADCY3 (adenylate cyclase 3)
- TMEM138 (transmembrane protein 138)
- ZNF394 (zinc finger protein 394)
- CHSY1 (chondroitin sulfate synthase 1)
- ZNF416 (zinc finger protein 416)
- CGN (cingulin)
- PSME4 (proteasome activator subunit 4)
- SLX4 (SLX4 structure-specific endonuclease subunit)
- USP14 (ubiquitin specific peptidase 14)
- RERG (RAS like estrogen regulated growth inhibitor)
- RSPRY1 (ring finger and SPRY domain containing 1)
- PABPC4L (poly(A) binding protein cytoplasmic 4 like)
- VWC2 (von Willebrand factor C domain containing 2)
- FAM43A (family with sequence similarity 43 member A)
- RAD9B (RAD9 checkpoint clamp component B)
- TMEM217 (transmembrane protein 217)
- SYBU (syntabulin)
- SWSAP1 (SWIM-type zinc finger 7 associated protein 1)
- NLRP2 (NLR family pyrin domain containing 2)
- CDC25B (cell division cycle 25B)
- MIA3 (MIA SH3 domain ER export factor 3)
- C5orf24 (chromosome 5 open reading frame 24)
- VTI1A (vesicle transport through interaction with t-SNAREs 1A)
- MCUR1 (mitochondrial calcium uniporter regulator 1)
- DPP9 (dipeptidyl peptidase 9)
- ECT2 (epithelial cell transforming 2)
- MED25 (mediator complex subunit 25)
- NUP210 (nucleoporin 210)
- CFDP1 (chromatin remodeling protein CFDP1)
- LRAT (lecithin retinol acyltransferase)
- DNAJC10 (DnaJ heat shock protein family (Hsp40) member C10)
- RABGGTA (Rab geranylgeranyltransferase subunit alpha)
- NSFL1C (NSFL1 cofactor)
- RPL13 (ribosomal protein L13)
- ZNF317 (zinc finger protein 317)
- PPM1G (protein phosphatase, Mg2+/Mn2+ dependent 1G)
- SAP25 (Sin3A associated protein 25)
- ZNF595 (zinc finger protein 595)
- EXD3 (exonuclease 3'-5' domain containing 3)
- GPRASP1 (G protein-coupled receptor associated sorting protein 1)
- PIGL (phosphatidylinositol glycan anchor biosynthesis class L)
- ACHE (acetylcholinesterase (Yt blood group))
- DDX28 (DEAD-box helicase 28)
- PLA2G6 (phospholipase A2 group VI)
- MMUT (methylmalonyl-CoA mutase)
- QTMAN (queuosine-tRNA mannosyltransferase)
- DPP8 (dipeptidyl peptidase 8)

Set: CCNO
cyclin O. This gene encodes a member of the cyclin protein family, and the encoded protein is involved in regulation of the cell cycle. Disruption of this gene is associated with primary ciliary dyskinesia-19. Alternative splicing results in multiple transcript variants. This gene, which has a previous symbol of UNG2, was erroneously identified as a uracil DNA glycosylase in PubMed ID: 2001396. A later publication, PubMed ID: 8419333, identified this gene's product as a cyclin protein family member. The UNG2 symbol is also used as a specific protein isoform name for the UNG gene (GeneID 7374), so confusion exists in the scientific literature and in some databases for these two genes. [provided by RefSeq, Jul 2014] (NCBI Entrez Gene Database, 10309)
